# SV2A

Organism: Homo sapiens
Source: Enrichr library LINCS L1000 CRISPR KO Consensus Sigs
Set type: genes differentially expressed after knockdown, knockout, mutation or overexpression of the named gene
Resource: https://maayanlab.cloud/sigcom-lincs/#/Download

Up-regulated or higher (243):
ARHGEF9, MSMB, TIMM9, SNAP23, EMX2, HERC5, INAVA, VAMP8, CCL5, ACTA2, LAMP5, STAR, MSMO1, SH3BGRL, TNNT1, RPL26L1, PTGER4, PPP3CA, TMEM50B, COG7, DLK1, LMO2, DKK1, SLC1A1, SAT1,
CCK, ARPP19, LPAR6, CTSD, CHRDL1, NR2F2, PDE10A, CAPN3, KL, SPINT2, CLDN3, TPM4, KAZN, AHR, MGAM, ARF4, MYOT, BFAR, DHTKD1, RAB5IF, TARP, DMAC2L, CXCL12, PLK2, SH3YL1,
APOBEC3G, RRAGD, CLDN10, TFPI, EIF2AK3, AKAP8, SNX3, BCL2A1, ZNF91, QPCT, CLDN7, SLC44A4, CRYAB, EPCAM, LXN, MRS2, PLN, ADD3, QPRT, EAF2, TSNAX, TCTA, SYT1, TACSTD2, TRMT2B,
EVI2A, CD59, PPP4C, RAP1GAP2, CDR2, RAB11FIP1, FXYD3, TMEM126B, CRISP3, CGRRF1, FAR2, SPARCL1, ERLIN2, ACAT2, KLRB1, GYG1, IFITM1, CITED2, CCDC90B, ARPC5, PPID, F2RL1, SERHL2, GLIPR1, MYL1,
VCAM1, SULT1A1, TXNDC9, CDC42EP3, STATH, ATP2A1, GNS, GALNT1, PAQR3, KLHL41, NAP1L3, ADO, MB, IL33, NPY, GALNT14, CTBS, MGP, COMMD8, FRZB, COLEC11, CCNB1IP1, TCEAL1, CEACAM8, ADAT1,
NPY1R, SH3BGR, MYBPC1, TCL1A, MBOAT7, S100P, UXT, OSBPL8, CNR1, RGS4, TFF1, CLDN8, LY96, PCP4, UBE2D3, SKAP2, INHBA, SLC15A2, WTAP, ATRAID, METTL9, NUDT4, TSPAN13, SLC2A10, HBD,
PRUNE2, CHIC2, CRIPT, CRBN, RNF7, LSM3, SLN, ARPP21, PHYH, CDC20, CALB1, BAMBI, PIP5K1B, DHRS2, SGK1, MGAT4A, C7, PPP1R16B, MAD2L1, ARL8B, RAB21, TMEM158, CD52, CDK17, APOD,
AGR2, DNAJA3, RNPS1, KRT7, ENC1, PCSK1N, NUDT9, PNO1, NRGN, GTF3A, IFI27, CCT6B, KCNJ16, TAGLN, AQP3, SPCS1, GPX7, PRKACB, ERAP2, NDUFA3, PDIA3, WT1, DNAJC12, KLRC3, FBXO11,
TCF21, PIP, CPVL, CLEC2B, PIGP, MRPL57, KYNU, PDLIM5, SCAND1, UGT2B28, FABP7, ZNF277, NAAA, QRSL1, CEACAM6, SLCO4C1, SMAP1, ARHGAP6, SMPDL3A, PEG3, PARM1, FHL1, ISG20, KRT19, ACTA1,
NPIPB3, GTF2H5, XYLT1, HS2ST1, RPL36, TCEAL2, DEPTOR, ZFPM2, TPK1, COX7A2L, PPP2R3C, NDUFB5, HOPX, HTRA1, ATP8A1, BANK1, ZNF329, PROM1

Down-regulated or lower (245):
CBX1, SSBP2, LRP1, EGR3, CD151, NETO2, WDR6, TMEM204, TCTN2, CD99, RPL10, ESYT1, MTUS1, PLCB4, AKR1C1, TGFBI, KIDINS220, CHI3L1, PFKFB3, SERPINB3, P4HB, VPS16, NUCLEOLIN, GABRE, SNRNP200,
INSR, ALDH2, WDR7, MMP9, FBN2, SLTM, PRRC2B, SCD, PCK1, ANPEP, DDR2, TNS3, PLIN1, ZNF532, IGFBP2, NAV2, KTN1, VCP, TUBB3, CTSL, CD248, KLK11, SYNM, GC, KRT17,
TPM2, OLFML2B, DYNC1H1, CHMP7, MCM7, PRPF8, SNRNP70, PGD, SETBP1, SRSF1, CAV2, OS9, CTNNA1, COL5A1, EPB41L3, TUBB6, SMOX, CYTH1, XPO7, IGF2R, WLS, TUBB2B, SERPING1, TNS1, BIRC7,
TNKS, ID2, NOC2L, CDK2AP1, IKBKE, FOXF1, KIAA0232, GPR107, TTR, RRAGA, LAMB3, RRBP1, RBM6, COL9A2, PANK3, CLU, OPHN1, CTSZ, RTN1, SRC, STC1, UCHL1, EMP1, HOXB6, KCTD9,
AHCYL1, MKNK1, TRIP6, PMM2, GOLM1, ITGA6, SPRED2, APOLD1, AHNAK2, DLC1, ENO2, TUBB2A, FGFR1, ACTB, MYO1B, SLC75A1, TWIST1, GAL, REG3A, VTCN1, STIP1, SYBU, GRAMD2B, CCND1, ISL1,
TUBB4B, KRT1, CARMIL1, PGGHG, PMP22, FOCAD, EIF4H, FOXD1, KCNJ2, AKR1B10, ZFHX4, CALCA, CHAC1, CCNL2, SH3BP4, SLIT2, WNK1, ACO1, TBCD, PI3, SRSF4, TUBB, PTCH1, ACSL1, IGSF3,
TXLNA, MSN, KRT16, CHD9, MAP7D1, FAM50A, CIT, HDAC1, AOPEP, MAP1B, DAAM2, EGR1, DEPP1, FIS1, GABBR1, LUC7L3, MXRA5, SDC3, ASNS, CA2, CD163, SLCO2B1, WWC3, SOX9, HMG20B,
MED1, TNC, SERPINA3, OGT, FRS2, AUTS2, FBLN1, TRIM16, AGAP1, APLP2, UBAP2L, AKR1C2, PCOLCE, GALNT2, BTBD3, PXDN, NCOR2, DYNC1LI2, TP53BP2, CXCL5, COLEC12, CDK5RAP3, LPL, SCGB1D2, LOXL2,
BHLHE41, LYST, LMAN1, PNN, TRIO, GRHPR, ABCC3, PLXNA1, HSD17B4, ACADVL, KANK2, PBX3, MACF1, SLC16A1, KPNB1, MGLL, CSF1R, PER1, PRKDC, NUP188, MMP12, MMP3, EMC2, COL7A1, KLK10,
SERPINB4, RBM5, ZNF395, COL5A3, MATN2, LAMA4, SCD5, AK2, SPP1, CBS, DST, REG1A, ACIN1, GRIA2, ENAH, STEAP3, RBPMS, COL15A1, KIF1B, SHOX2
